Organism: Homo sapiens
Source: Harmonizome dataset LINCS L1000 CMAP CRISPR Knockout Consensus Signatures
Set type: gene perturbation
Association: gene-gene associations by differential expression of gene A following perturbation of gene B
Measurement: gene expression by L1000 assay

Increased expression (250):
GNAS, HBB, ANXA1, S100P, CA2, ATF3, UCHL1, GJA1, G0S2, LTF, IFI27, PEG3, GNAI1, PPARG, NEBL, GPM6B, SRPX2, S100A9, SNCA, FABP5, EIF1AY, LGALS13, IFI44L, ARID4A, SAT1,
KRT5, H2AC6, RPS4Y1, IFIT1, KRT13, S100A8, AOC1, SLPI, AKR1B10, COL5A2, GPRC5A, F3, METRN, CXCL8, PLP1, MAL, IFITM1, FABP7, BAALC, ITM2C, CEACAM5, MECOM, PROM1, ABCA8, PUF60,
AKR1C3, POLR2D, DLK1, MX1, CAMK2N1, ATP1A2, AK4, IFI6, ISG20, CST1, TNFSF10, KRT6A, EDN3, FABP4, GLUL, S100A2, CFI, S100B, STEAP1, GM2A, OAS1, TFPI, EIF5A, SH3BGR, ID4,
CLEC2B, ISG15, CLCA4, CEACAM6, ATP6V1H, FDX1, EIF2S2, PIP5K1B, FXYD3, EMP1, FZD6, DHRS2, CSTA, SYNGR3, ADM, MUC5AC, SPARCL1, NDN, CD200, SLC2A10, ATP5F1C, HSPA2, COG7, PMP2, HILPDA,
HEY1, BEX4, SPRR3, PADI2, IL1R2, CCNG1, CLTB, MT1F, JPT2, TM4SF1, KYNU, SCNN1A, IFI44, HOPX, IL1RN, SELL, ME2, MRPL19, PLLP, ACSF2, GPC3, AHCY, TPBG, IFI16, HIGD1A,
AZIN1, HLA-B, SELENOT, SELENOP, SPINK5, NME4, DHRS9, NTRK2, RPL26L1, DDX11, RGCC, TSPAN1, SPON1, TSPAN7, HERC5, ATP6V1D, CEACAM1, ITM2A, PHF11, MSX1, TALDO1, SMAGP, SERPINA1, SORBS1, OLFML3,
GGH, HPGD, MYO1C, LPAR6, PIGP, FOXG1, MAP2K6, DNTT, ALDH3A1, S100A7, CTSS, KRT19, SSBP2, PGD, FCGBP, GALNT12, KDM5D, PLSCR1, ALDH5A1, SIRT3, ZNF277, CLIC5, AKR1C2, ALOX5, PSMA6,
FGFBP1, C5AR1, GPR65, PTPRZ1, ATP1B3, PCOLCE2, TMPRSS4, LMO3, TMBIM1, GABARAPL1, HSPD1, SLC4A4, GCNT3, MT1H, RAB5IF, SPARC, ABLIM1, DKK3, PTPRN2, EGFL6, S100A10, TCEAL2, CD59, TREM1, NAMPT,
SLC35A5, MAGT1, HSDL2, LRRFIP1, ITIH5, RNF130, PPIG, SERPINB5, COX5A, ABCG2, ABAT, BMP4, DKK1, ANXA3, COX5B, DNAJB9, B2M, MDK, TXNDC9, ANXA2P2, CEACAM7, GABRP, TSPAN6, TDP2, FHL1,
ADA, CSGALNACT1, APOD, PITX1, TACSTD2, ASPH, LMBRD1, CYP1A1, TSPAN8, LY6D, ATP5MC3, STK24, GAD1, FAM162A, RALB, SKAP2, MT2A, SNHG32, PPIF, PSMD4, VCAN, PITX3, ERGIC2, IL10RB, DEFB1

Decreased expression (250):
MAP7, DDAH1, CXCL9, PMP22, TSPAN4, CTBP2, DEGS1, NOTCH2NLA, NOTCH2, LUC7L3, TXLNA, HOXC6, XIC, NVL, NNMT, ZBTB18, CCL19, SNX7, CPB1, RPL10, PLXNB2, ADGRF5, RFTN1, EIF3B, DACH1,
CROCCP2, TMEM158, GGA1, ODC1, EML3, SLC3A1, LIMCH1, CALD1, CYP2A6, DDX39A, ARHGAP29, CIT, SLC39A6, GNA11, SNRNP70, DGKZ, HOXC10, CDK13, NBPF10, USP48, SPTAN1, PLCB3, PAEP, SKIC2, GLS,
ARID1A, SOCS1, PFKM, GRWD1, LONP2, SMARCA4, CLGN, AKR7A2, NAV2, ADARB1, SOCS2, TBCD, CDK5RAP3, SLC75A1, DNMT1, DKFZP586I1420, SMC1A, FUBP1, RTN2, GNG11, ZDHHC6, CDC25B, PLA1A, LPCAT1, UBR4,
STEAP3, CYP2B6, DYNLL1, TARDBP, P4HTM, CXCL13, TOB2, HAL, WT1, AGRN, NAV3, DAB2, TRIM37, GTSE1, SAFB2, XPO7, OGT, DCAF15, DGCR8, PRUNE2, PKN1, PRC1, CCDC92, ZNF266, TNC,
CENPT, TIMP3, TMEM131L, ZMIZ2, NUMA1, VNN1, SLC29A1, MRPL12, IPO9, RAPSN, TACC3, ATP5ME, ZBTB20, DGS2, SYNE1, CCNL2, KIF20A, CRP, CRISP3, OSBPL10, SCLY, MTCL1, ACTN4, BASP1, TOB1,
PPP1R7, MFHAS1, MYLIP, LSM5, ENO3, LOXL2, ZNF580, KLC1, SLC22A1, TRAF5, MOCOS, POLD2, ENTR1, PXDC1, SRSF11, MOK, NOP2, ACSL1, PHTF2, CCL21, SLC20A1, NCOR2, CDH11, IRF3, BCAT2,
KIF18B, TENT4A, SPATA20, TCF20, GATA6, CARD10, FEN1, SRM, PLK2, DCLK1, PLEKHM1, LUM, UBA1, MYBL1, SLC4A2, KEAP1, DDX3X, WDTC1, DPM3, SPEN, SEC16A, LRFN4, NARF, KIAA0930, DAZAP1,
UBP1, KMT5B, PTMS, CENPM, HPN, ZWINT, STAT3, CRISPLD2, DNM1L, POLR3B, YTHDC2, ILF3, NOC2L, SLC37A4, FASN, SPON2, STK25, CYTH1, WDR13, DENND4B, RANGAP1, PAWR, NANOG, RNPS1, STK26,
PIEZO1, MED13L, FBN1, C2CD5, TTC38, SUV39H1, LSS, PHLDA2, CDC42EP1, IKBKE, WDR6, TLN1, PRG2, TGFBR2, TBL1X, ZCCHC14, SLC2A6, ADAMTS1, METTL3, ANAPC2, ZBTB7A, PDE10A, C6, REG1B, PRKCSH,
MIOS, RRBP1, COPS7A, FAAP100, ANAPC5, REX1BD, GLOD4, PRP4K, REG1A, SPG7, VEGFA, INPP5A, GGCT, SNAI2, U2AF2, UPF3A, ENTPD4, GPR88, PDZK1IP1, ZNF512B, C2, SREBF2, DUSP7, NCDN, NXF3

Gene set: PSG8
pregnancy specific beta-1-glycoprotein 8 (NCBI Entrez Gene Database, 440533)
Link: https://ncbi.nlm.nih.gov/gene/440533
